Gene set: MCF7 DECITABINE 10UM 24H
Species: Homo sapiens
Database: Enrichr library Sciplex Drug Perturbation Signatures 2025
Set type: genes differentially expressed after treatment with a drug or compound
Resource: https://jaspar.elixir.no/

Up-regulated or higher (498):
ABCA12, ABHD11, ACTN4, ADCY9, ADGRG6, ADNP, AFF4, AGAP3, AK1, AKAP9, AMBRA1, ANAPC5, ANKFY1, ANKRD26, ANP32B, APP, APPBP2, APRT, ARHGEF3, ARID1B, ARID4B, ARID5B, ARIH1, ARSG, ASAP1,
ASS1, ATAD2B, ATL3, ATMIN, ATOSA, ATP2B4, ATP5MC2, ATP6V1G1, ATP9A, ATRN, ATXN3, ATXN7, AXIN1, BASP1, BBX, BCAS1, BCL2L1, BCR, BMP7, BMPR1A, BRAF, BSG, BTBD1, BTBD7, BUD23,
CAB39, CACNA1D, CALML5, CAND1, CAPNS1, CCDC47, CCDC57, CCDC85B, CCDC91, CD63, CDC42SE2, CELF1, CENPB, CEP192, CHD1, CHD4, CLSTN1, CLU, CMTM6, CNNM2, COBLL1, COPA, COPS9, COX5B, CREB3L2,
CREBBP, CSDE1, CSNK1A1, CST3, CTNNA1, CTPS2, CUX1, CYB561, CYBA, CYRIB, CYTH1, DAND5, DARS1, DCLK1, DDI2, DDX18, DDX56, DENND4C, DEPTOR, DGKH, DHRS2, DIAPH1, DIP2B, DLG5, DNAJC2,
DNASE2, DNM2, DNMBP, DOCK5, DPEP2, EAPP, EEF1D, EEIG2, EIF2AK2, EIF3B, EIF3I, ENOX2, EPB41, EPC1, ERBB3, ERC1, ETFA, FAF2, FAM168B, FAM222B, FANCA, FBXL17, FBXL18, FBXO11, FBXW11,
FGD4, FNBP1, FNBP4, FOXK1, FTL, FXR1, FZD6, G3BP1, GABPB2, GAPDH, GATAD2A, GCH1, GDI2, GLG1, GLT8D1, GNA12, GNAS, GNB1, GNGT1, GNS, GREB1, GRID1, GRINA, GSE1, GTF2F2,
H2AZ2, HACD3, HELZ, HMGB1, HNRNPC, HNRNPD, HS2ST1, HSDL2, HSPA4, IARS1, IDE, IER3, IFI6, IFT88, IP6K2, IRS1, ITGB5, JAK1, JMJD1C, JMY, KARS1, KAT6A, KCTD20, KIDINS220, KIF13A,
KMT5B, KRABD5, KRT8, LAMP2, LARP4B, LATS2, LCOR, LGALS3BP, LOC112694756, LPGAT1, LRCH1, LRCH3, LRP10, LRP1B, LY6E, MAP3K2, MARK2, MAST4, MBOAT7, MCM4, MDK, MECP2, MED13, MED13L, METAP2,
METTL2A, MGME1, MLLT3, MLPH, MRC2, MRPL13, MRTFA, MTDH, MYO1E, MYO9A, MYOF, MZT2A, N4BP2L2, NCOA3, NDFIP1, NDUFAF6, NDUFB2, NEBL, NELFCD, NFAT5, NFE2L2, NFKB1, NIPBL, NIPSNAP1, NOS1AP,
NRDC, NRIP1, NSD1, NSD2, NT5C2, NUP107, NUP160, OGA, OLA1, OPHN1, ORAI2, OSBPL1A, PACS1, PAPSS2, PARD3, PARK7, PARN, PARVA, PAWR, PBX1, PCBD2, PDE8A, PDLIM5, PHACTR2, PHPT1,
PICALM, PIK3CB, PIP5K1A, PITRM1, PLCB1, PLEKHA6, PLEKHG3, PMEPA1, POGZ, POLG2, POLR1D, PPDPF, PPIB, PPM1D, PPP2R5E, PPP3CB, PPP6R3, PREX1, PRKCZ, PRLR, PROC, PSEN1, PSMB5, PSMC2, PSMD6,
PSMD8, PSME4, PSMG2, PTPRE, PTPRJ, PTPRK, PTRH2, PUM1, RAB10, RABEPK, RABGAP1, RACK1, RAD23B, RANBP9, RASSF3, RBM25, RBM3, RBM47, RBM6, REPS1, RERE, RIGI, RNASE12, RNF10, RNF115,
RNF213, RNF24, ROCK2, RPL10A, RPL12, RPL13A, RPL15, RPL18, RPL19, RPL21, RPL27A, RPL28, RPL30, RPL31, RPL32, RPL34, RPL35A, RPL37, RPL37A, RPL39, RPL4, RPL5, RPL7, RPL7A, RPL8,
RPLP0, RPLP1, RPLP2, RPS10, RPS11, RPS12, RPS14, RPS15, RPS16, RPS17, RPS18, RPS19, RPS2, RPS20, RPS21, RPS23, RPS24, RPS25, RPS27, RPS29, RPS3, RPS3A, RPS5, RPS6, RPS6KA5,
RPS6KB1, RPS8, RPSA, RSBN1, RSBN1L, RSL1D1, RSL24D1, RXRA, S100A11, SAMD12, SAMD8, SCAI, SCFD1, SEC24B, SEC31A, SEC61A1, SECISBP2L, SENP6, SERBP1, SERINC1, SERINC5, SERPINA3, SF3B1, SF3B2, SF3B3,
SGMS1, SH3D19, SIK3, SLC11A2, SLC12A2, SLC12A9, SLC16A6, SLC23A1, SLC25A21, SLC30A5, SLC31A1, SLC35D2, SLC35E1, SLC38A10, SLC3A2, SMARCC1, SMARCC2, SMARCD2, SMURF1, SNF8, SNX4, SNX6, SOS1, SPPL2A, SPRED2,
SPTBN1, SPTSSB, SRGAP1, SRP54, SRPK2, SSR4, ST6GALNAC2, STARD10, STK4, STK40, STOM, STX16, SUMO2, SYNGR2, SYTL2, TAF3, TAOK1, TAPBP, TBC1D1, TBC1D12, TBC1D9B, TBL1X, TCERG1, TCF7L2, TIAL1,
TIMP1, TLK2, TM7SF2, TM9SF3, TMEM150C, TMEM205, TMPRSS4, TMSB10, TNRC18, TNRC6B, TPT1, TRA2A, TRAK1, TRAP1, TRAPPC9, TRIM24, TRIP12, TRIP4, TTC17, TTC28, TUBD1, TXLNG, UBA52, UBE2D3, UBE2H,
UBE2K, UBE2R2, UBE3C, UBE3D, UBE4A, UBL4A, UBTF, VCP, VGLL4, VHL, VKORC1, VPS35L, VSIG10, WAC, WDFY1, WDR20, WDR45, WDR45B, WDR59, WDR82, WIPF1, WNK1, XIAP, XPO4, XPO6,
YIF1B, YWHAE, YY1, ZBTB37, ZCCHC7, ZDHHC24, ZFHX3, ZHX2, ZKSCAN1, ZMIZ1, ZMYM2, ZMYM5, ZMYND8, ZNF346, ZNF367, ZNF609, ZNF627, ZNF638, ZNF91, ZNFX1, ZNRF1, ZSWIM5, ZZZ3

Down-regulated or lower (499):
SETD3, ESPL1, TMEM41A, NOP58, MED16, AGAP1, MALRD1, EPHA4, SRGAP2, TPBG, CDH18, SLC35E2B, MAP3K1, PHACTR4, GPC6, SOX4, PTPRF, MBNL1, JARID2, SATB2, KLF7, ADPGK, ASTN2, SEC24D, SMURF2,
GLYR1, XBP1, BMPER, NQO1, PTPN1, DCDC2, WWOX, SASH1, ARID4A, TRIM33, TBC1D16, SFXN2, XRCC6, ZBTB4, SCLT1, NUP210, BLTP3B, ATP1A4, RICTOR, DLGAP3, ADCY1, GULP1, COG5, SLC4A7, TRIM37,
COX7A2, LMNA, CENPF, HMCN1, PKM, NAA35, ICA1, TOR1AIP1, PABPC1, SIAH2, SLC39A6, OSER1, LARGE1, TLK1, OTUD7B, LGR4, SSR2, PIEZO1, SETD5, GFRA1, KIFBP, GFOD1, MAN1A1, BRI3BP, GPATCH2L,
CELSR2, SCAPER, SMYD3, IQGAP1, SPC25, CD99L2, RAB11FIP3, LLGL2, LDLRAD4, CLINT1, YBX3, CKAP5, NPC2, DYM, DPP7, MSRA, ACLY, FGF12, GMDS, CYFIP1, SMARCA2, SEPTIN9, ALMS1, DHX40, KDM2A,
SAPCD2, TAB2, SEMA3C, ARHGAP26, CTSD, MPP2, SAMTOR, AGR2, MYB, ELAPOR1, SIPA1L3, ROMO1, SPTLC2, EPHA6, SULF2, CCDC170, BCAS3, PCDH7, ITPRID2, MECOM, DPM1, FAM107B, KNL1, CLK3, TMEM238,
TMX4, PCCA, ATP1B1, SLC39A11, CCDC32, ZHX3, UBA6, TIMELESS, ARHGAP24, TNK2, REPS2, GREB1L, OSGIN2, LMF1, AHNAK, KMT2A, ETF1, RAB31, RGS17, IGSF1, DENR, XYLT1, RABEP1, KANSL1, EPB41L2,
POLGARF, ST3GAL3, VPS72, EMP2, TBC1D5, GALNTL6, PCNT, RALGPS2, TUBGCP2, CPSF3, MGMT, TRPS1, CCNF, PRKD1, STXBP5, RAPGEF1, VPS13B, LARP1, USP3, ZIC1, CALCR, PLEKHA5, ADAMTS19, CKAP4, GAN,
UBE2G2, PPM1E, ENO1, SYTL4, SH3BGRL, KDM5B, PARD6B, ZNF37A, NAALADL2, MKI67, YAP1, HS6ST3, CA8, MAGT1, TPM3, TOP6BL, TTC3, LTBP1, ITGB4, PLXND1, CA12, SLC25A24, CREB1, DIAPH3, REST,
NFATC2, STK39, IP6K1, AURKA, GFPT1, RAB14, PMS1, ARHGEF10L, TFRC, TRIM25, EMC3, CAPZB, COL4A5, SCUBE2, DHDDS, PIK3R1, TUBA1C, SLC25A36, CALR, ARFGEF1, TMEM178B, CDK5RAP2, AKAP13, TIMP3, BRD3,
TNFAIP1, ITGAV, BIRC6, CPT1A, SHANK2, FREM2, ESR1, ATAD2, CTBP2, GNA14, TAF4, DENND1B, UBE2M, BRD4, ZMYM4, CACNG4, NR3C1, SCFD2, FMN1, BRCA1, TAF2, SPATA13, PGAP6, LNX1, CCDC14,
DIP2C, CRADD, PPP1R13B, LMBR1, AGO2, MAN2C1, DSCAM, THBS1, SPATA7, PSMD2, AGPAT3, ENAH, PPM1H, TCTN3, RNF216, CLSTN2, MBD4, THSD4, RASSF8, NCOA6, MTHFD1, AP3B1, MACROH2A1, ITM2C, KAZN,
KLHDC3, NPEPPS, KDELR1, TPX2, PIP4K2A, TUBB4B, ANK3, LRRFIP1, NUCKS1, EIF4B, ENSA, MBD5, XPO1, LARP1B, SLC19A2, HNRNPK, ASH1L, ATRNL1, S100A14, EXOC6B, NMD3, SYNE2, NRCAM, INTS2, PLXDC2,
USP32, ZCCHC8, PPM1L, OSBPL10, ZFC3H1, UVRAG, PRRC2C, NUFIP2, SIDT1, UBC, CDV3, FRYL, CACUL1, NHP2, TAGLN2, STARD13, ACACA, NRF1, SP3, DICER1, NPM1, NOA1, ANKLE2, BDP1, ZNF260,
FARP2, EXOC4, BCL2, CARMIL1, SAE1, PFDN1, PRR11, RBBP7, TTC7A, COX4I1, SPECC1, SH3GLB2, NUP153, PAFAH1B1, TOP2A, EVL, KSR2, PSD3, GRHL2, GATA3, SPIDR, HUWE1, PARD3B, NIPAL2, UGDH,
WWP1, RASAL2, ACTR2, PPP3CA, XPR1, PLK2, SUGP2, HNRNPU, SMG6, EEF2, PHTF1, ZNF217, HSPB1, KPNB1, RNF103-CHMP3, CHD6, D2HGDH, FUT8, ANKRD11, TMEM135, NBAS, COP1, TBC1D15, TPM4, LIN7A,
NEK7, GPALPP1, EEIG1, IGFBP5, TOB1, MAP4K3, NCAM2, SIPA1L1, NUP98, RTF2, HMGCS1, UCP2, POLA1, MACROD2, SEC23A, UBE3A, ELP2, BICDL1, ACTN1, KRT18, MGAT5, SLC24A3, SDHA, PPP1R12B, TOM1L2,
RHOA, UIMC1, CCSER1, APBB2, RAD51B, ASPM, SETX, MYO1B, SYT10, ANXA2, ZDHHC20, DLGAP5, FOXP1, AREG, PKP4, MYBL1, LGALS12, ARL3, FASN, KNTC1, NHSL1, SLC9A2, RABL6, PSMB2, ERBB4,
VTI1A, PDXK, DLC1, PTPN9, KAT6B, NFX1, PCNX2, ZMAT4, HIF1A, SHROOM2, TBC1D9, FDPS, ZNF512B, ST8SIA4, TACC3, MIS18BP1, ATRX, SREBF1, SLC7A2, DNAJC1, UBXN7, FARP1, BRIP1, LRBA, UBAC2,
AUTS2, FUCA2, DCPH1, TRIQK, NCOR2, EP400, CAV1, YWHAB, UBE4B, SRSF10, DDAH1, PRPF3, SCD, NPTN, LRIG1, STOX2, PTPN11, HLCS, COL12A1, DPYD, NEDD4, ELOF1, PLEKHH3, THOC2, RPAP2,
IFT122, GPHN, ZNF407, MADD, TTLL10, RUNX1, EIF5AL1, PRIM2, ALCAM, CHFR, PBX3, TET2, KIF11, TANC2, SDK1, MAPK6, RBMS1, INPP4B, NOVA1, NR2F2, GOLGA3, NECAB1, TMEM64, BPTF
